# Cisplatin-63 uM in DMSO-Rat-Primary rat hepatocytes-0.67d

Organism: Rattus norvegicus
Source: Enrichr library DrugMatrix
Set type: genes differentially expressed in rat or human cells and tissues after a compound
Resource: https://ntp.niehs.nih.gov/drugmatrix/

Up-regulated or higher (326):
Adprs, Mrto4, Ccnk, Timm10, Fam89b, Kti12, Smad5, Cdkn1a, Wdr12, Zwint, Rpl32, Ppp1r15a, Psma5, Prpf3, Acadvl, Ik, Txnl4b, Plk2, Atg101, Cfap141, LOC494529, Rnf181, Phlda3, Enc1, Tmem230,
Npc2, Ammecr1l, Med21, Hp, Clp1, Abcf2, Rassf1, Mdh2, Cybc1, Yae1, Chchd4, Npm1, Psmc1, Pdrg1, Tollip, Atf3, Mapk6, Cops2, Wdr45, Plpp5, Snrnp25, Dnajb9, Psmd6, RGD1563521, Tubb4b,
Atp5f1d, H2ax, Mgat2, Fam216a, Cycs, Eef1b2, Rmi1, Zfp219, Chordc1, Cxcl11, Scmh1, Dohh, Irf7, Acox1, Atosb, Ythdf1, Psma2, Tmem128, Phb2, Gfer, Pmpca, Dpm2, Fnbp4, Yrdc, Slc4a11,
Ap1ar, Rpl10, Adsl, Fbxl3, Sec23b, Bud23, Llph-ps1, Ube2b, Tnfrsf12a, Ypel3, Blzf1, Cyp4f6, Nupr1, Eif2s1, Zfp688, Nob1, Kdelr2, Psmc2, Cxcl10, Bag6, Chmp5, Sert1, Polg2, Odc1, Rpl21,
Pygo2, Psmc5, Srxn1, Psmd5, Epcam, Tob2, Psmd3, Pon1, Pts, Fam32a, Rraga, Itgb1bp1, Cnot9, Taldo1, Fmc1, Lsm5, Trir, Cox7a2l, Anapc2, Pfdn2, Brd2, Canx, C17h6orf62-ps1, Apcs, Tmem222,
Zfp330, Tmed2, Mrfap1, Tgoln2, Tslig2, Ppp1r3c, Fabp1, Rab11fip5, Etf1, Vtn, Nsa2, Cipc, Nop10, Rab24, Degs1, Scnm1, Kctd9, Zfp36, Eif4g2, Zfp830, Bloc1s2, Clk4, Tfrc, Oser1, Cad,
Pgrmc1, Pacc1, Wdr77, Mesd, Timm13, A2m, Dazap1, Clk3, Nop53, Psmd2, Ewsr1, Hspb8, Prdx1, Rpsa, Vdac2, Irf1, Rtcb, Snrpb, Ncdn, Emc6, Lig4, Rrp7a, Ybx3, Phospho2, Ndufa5,
Alb, Arl6ip5, Tor1aip1, Rnps1, Atp5mc1, Grpel1, Impact, Smim7, Tcp1, Rpl12, Pelo, Ngdn, Upf3b, Hmga2, Vps72, Slc19a2, Psmb3, Btg3, Slc38a2, Cib1, Ttc1, Cdipt, Retsat, Atp6v0b, Dlat,
Gar1, Cisd3, Sdcbp, Pnp, Serpina11, Kars1, Polr2g, Rab5if, Dhx38, Ciapin1, Fth1, Prr14, Mrpl9, Prps1, Psmb4, Ddx27, Bcas2, Emc3, Pgap6, Cd63, Serp1, Rbm4b, Rack1, Prpf38a, Cox5a,
Fetub, LOC690257, Cops4, Nit1, Slc3a2, Fosl1, Utp3, Jkamp, Fcf1, Prpf39, Plrg1, Fbxw9, Ppif, Trex1, Ldha, Gadd45a, Tspan31, Cldnd1, Eif5, Rpl39, Cib2, Arl2bp, Rps6, Rbm8a, Ubqln1,
Slu7, Txnip, Cisd1, Atg12, Sertad1, Rbm22, Btbd10, Pnrc2, P4hb, Psmd4, Psmd13, Mak16, Tmem167b, Cnppd1, Ccdc117, Higd2a, Actr6, Slc48a1, Rps15, Tmem134, Pnpla2, Tfam, Isca2, LOC100912041, Dnttip2,
Arf4, Ppp2cb, Mrps18b, Gpx2, Rps17, Psmc4, RBMXRT, Mrps30, Med10, Slc25a3, Psma4, Copa, Taf13, Eif3g, Map2k5, Vps11, Son, Ethe1, Pcna, Orm1, Ube2j1, Unc45a, Rbbp6, Psma1, Terf2ip,
Golga7, Srsf11, Bag3, Pdcd2, Serpina3m, Tor1b, Akr1a1, Rpl29, Cops9, Cxcl9, Rpl6, Ccng1, Pttg1ip, Araf, Ei24, Rpl10a, Lyar, Sec22b, Snip1, Lcn2, Prelid1, Clta, Jpt2, Acy1, Psmd9,
Nqo1

Down-regulated or lower (274):
Abcb11, Abhd17c, Acadl, Acsl4, Acta1, Acta2, Adh1c, Adm, Adss2, Adtrp, Afg3l2, Auh, Agrn, Ak3, Akr7a3, Alad, Alcam, Aldh3a2, Anp32a, Apoa2, Apoc1, Apoe, Arhgap8, Armc10, Asgr1,
Atp2b1, Atp5mc3, Atp6v1c1, Bcap31, Bkgd, Bri3, Btbd2, C13h1orf115, C9, Ca3, Calm3, Cavin3, Ccdc12, Ccl2, Ccn2, Cdc42, Cdc50a, Cdh1, Cdh17, Cdv3l1, Chchd3, Churc1, Cideb, Clu, Cnn3,
Comt, Cp, Cpb2, Cpne3, Cr1l, Creld2, Ctsl, Cul3, Cxcl1, Cxxc5, Cyb5a, Cyp26b1, Cyp2c22, Dars1, Ddx10, Depp1, Dio3, Dnase2b, Dnpep, Dpp4, Dram2, Dsp, Dstn, Dync1i2, Ebpl,
Eef2, Egln1, Egln3, Eif4e2, Eif4ebp1, Enpp3, F5, Fads3, Flna, Fndc3b, Furin, G0s2, Galnt2, Gbe1, Gc, Gclc, Gda, Gldc, Glul, Gnb1, Gnpnat1, Gpnmb, Grn, Gsta2, Gstm1,
Gstp1, Gstt3, Gypc, Hadh, Hbs1l, Hcfc1r1, Hikeshi, Hmgn1, Hmgn3, Hmox1, Hnrnpk, Hrg, Iftap, Ilk, Immt, Insig2, Itih3, Itm2c, Kat2b, Kpna3, Larp4b, Ldhal1, Lgals3, Lhpp, Lmbrd1,
LOC100125365, LOC120101643, LOC685548, Lsr, Lurap1l, Lyplal1, Macroh2a1, Mal2, Manba, Map2k1, Map4k3, Mgmt, Mrpl16, Mrpl18, Mrps35, Mtarc2, Mtx2, Myadm, Myh9, Myo9b, Ndrg1, Nedd4, Nek6, Nek7, Nfe2l2,
Ninj1, Nipsnap1, Nipsnap3a, Nme2, Notch2, Nsdhl, Ola1, Osbpl9, Osgin1, Ostf1, Pah, Palm2akap2, Papolb, Pawr, Pdlim1, Pdlim5, Pfdn1, Pkdcc, Pkig, Pkp2, Plin3, Plpp2, Pnrc1, Pon2, Ppfibp1,
Ppp2ca, Ppp3ca, Prph, Psmb10, Psmb7, Psme1, Ptgr1, Ptpn11, Qki, Rab11a, Rab17, Rad23b, Rarres2, Rbbp7, Rbp1, RGD1564906, RGD1565157, RGD1565889, Rheb, Rnase4, Rnf128, Rnf130, Rnls, Rras2, S100a16,
Sc5d, Sec11a, Selenbp1, Selenof, Selenop, Septin9, Serpina10, Serpina3n, Serpinb9, Sh3bgr, Shmt2, Skap2, Skic8, Slc16a3, Slc22a1, Slc22a18, Slc2a1, Slc40a1, Slc4a4, Snx3, Sorbs1, Sorbs2, Sox4, Sptbn1, Sqor,
Srd5a1, St3gal6, Stap2, Stat3, Stbd1, Stt3b, Sult1a1, Swi5, Tagln2, Tardbp, Tceal8, Tes, Tgm2, Tjp2, Tm4sf4, Tmem147, Tmem176a, Tmem256, Tmem43, Tmpo, Tpd52l2, Tpm4, Tpt1, Tram1, Tsen34,
Tubb5, Txn1, Uap1l1, Ube2e2, Ube2r2, Ubl3, Ugdh, Ugp2, UGT1A6, Ugt2b15, Urah, Usp3, Vdac3, Vegfa, Vmp1, Vps9d1, Wbp1l, Wdr1, Wfdc2, Xpo7, Ythdf3, Zeb1, Zfand6, Znrf1
